# GALNTL5

Organism: Homo sapiens
Source: Harmonizome dataset LINCS L1000 CMAP CRISPR Knockout Consensus Signatures
Set type: gene perturbation
Association: gene-gene associations by differential expression of gene A following perturbation of gene B
Measurement: gene expression by L1000 assay

polypeptide N-acetylgalactosaminyltransferase-like 5.  (NCBI Entrez Gene Database, 168391)

Increased expression (250):
DLK1, LRRC17, GNAS, XIC, SMC1A, BIRC2, CADM1, SELENOP, BLTP2, SERPINA1, EMX2, EIF5A, EPCAM, CDH1, CRABP1, CPVL, ADD3, FOLR1, OXA1L, MAP7, AFP, MAL, RAD23B, NEBL, NLRP2,
GPC3, ID1, HEY1, F2RL1, CLDN3, PEG3, CDC42, ZNF652, MCL1, ENPP1, RAI14, IGFBP5, CLU, DAXX, BEX3, ROBO1, APOLD1, FOXG1, CNIH1, PITPNC1, PRKCQ, TUBA1A, CYCS, MLF1, ESRP1,
KAZN, EIF2S3, THY1, PCSK1, ALDH2, PPM1H, UTP14A, RPS26, BEX4, FGFR3, GRB7, MCUR1, SAT1, MICAL2, NANOG, TOB1, TIMM9, ARID4A, DNMT3B, APOBEC3B, CCDC47, SLC38A2, EGFL6, COPS7A, KRAS,
TNFAIP6, HMGCS1, NTS, MGAM, AHSG, EFHC2, ZNF331, PLXNC1, DNAJA3, GUCY1A1, CREBL2, TYRP1, IL1R1, ZIC1, SCG5, EDN3, SCGB2A1, CRIP1, COL1A2, SLC25A14, IDO1, GULP1, PHC1, LRP2, TWIST1,
SPTSSA, PCNA, LIN28A, TCIM, APOA2, FMO1, CRISP3, NCOA4, PRKACB, H1-0, TPPP3, NRGN, CORO1C, CDKN1B, ALPL, COX5A, RAB40B, E2F2, GAL, JAM3, SPARCL1, SELENOW, EPAS1, GCH1, SEPHS1,
ATP6V1D, CDKN2C, TSPAN5, ASH2L, HES1, GALNT12, PDIA3, LY75, TRPS1, CDS1, PPBP, LIMS1, RANBP9, NPTX2, CXCL14, ANK3, CLDN10, TEX10, SDC2, ALB, CYTL1, FKBP10, TMT1A, DNALI1, GSTO1,
IGBP1, CHGB, ID3, CPB1, HSPA6, NCALD, ZBTB10, ACE2, RPS14P3, FXYD2, DCT, RCN2, MAGT1, TCEAL9, H2AC25, RGS10, CXADR, PLBD1, H2BC5, RFC2, NAP1L3, TGFBI, TJP3, MECOM, SKIC8,
TM4SF1, DCLK1, NEDD9, TDP2, SOSTDC1, FBXO21, NPM3, RNF144A, GJA1, TOX, UBR7, GLIPR1, CD200, HSD17B2, EHF, GPR37, RAP2A, RXYLT1, ECI2, NDUFA9, RMND1, GUCY1B1, NDN, TMEM230, PHACTR2,
RMND5A, H2AC6, SLC25A3, MGAT4A, COX7A2L, PEG10, KCNE4, HELLS, PROM1, LRBA, OLFM1, SLC26A3, COL2A1, APLP1, IMPA2, PAH, CA2, DOK5, GDI2, EIF3L, GSTA1, IER5, NTRK2, POLG2, RAN,
APOA1, MANSC1, FCN1, COX4I1, CGRRF1, RRS1, FGFR2, REV3L, TSPAN6, HCRT, THBS1, TFRC, CDK16, NDUFB5, GPI, MB, FBXL7, MAFB, ARHGEF3, AKIRIN1, MRPS18B, ASRGL1, POU5F1B, CLEC7A, FXYD3

Decreased expression (250):
EIF1AY, KDM5D, RPS4Y1, LSM5, KRT14, CFD, DDX3Y, EFEMP1, BST2, G0S2, CAV1, SORBS1, AZGP1, TGM2, PLA2G2A, HPGD, DIPK1A, EMP3, NELL2, MAOA, IGFBP6, LAMB3, CAV2, MYH11, NAT1,
DMTF1, BCHE, CCL4, SRPX, NCAPD3, ALDH1A3, TCL1A, EPHA3, CCL19, LGALS13, CHRDL1, RARRES2, TRIM22, SYNM, CYP1B1, RABEP2, CIAPIN1, PTPRE, NDRG1, ME1, CRYBG1, TRIB3, TIMP1, SCD, XAF1,
FABP4, SLC75A1, TGFB1, USP9Y, APOD, DES, HERC5, ALOX5, AMIGO2, C1QB, CD99, SERPINE2, CCDC86, NKG7, MBOAT7, PTGIS, SLIT2, LCP1, SCUBE2, MTA1, GRK5, HSPA4L, KLK2, SORD, ITGB4,
HSPB8, KRT15, ABCC3, FAM3C, CCL5, NT5E, TMEM100, GSAP, TNS1, ECM1, KANK1, PROCR, NKX3-1, ALOX5AP, PTP4A3, ACTC1, FADS3, LMOD1, C7, FPGS, FXYD5, CRIM1, PTGES, AZU1, VPREB3,
PIEZO1, S100A4, SNRNP70, YBX3, ABCA6, KLK3, STK26, GATA6, S100A8, OASL, PIK3R1, KLK10, AOC3, C1S, BLNK, BHMT2, SPTBN1, DST, TIMP3, AIM2, NSDHL, TSPO, MACF1, YTHDC2, CYP3A5,
LHFPL6, SLC43A3, RNPS1, SMTN, TMEM45A, CTSG, UBE3C, S100A2, IFI16, CPM, GPX3, IRS1, GPATCH8, RTN3, GZMA, AOX1, KCTD5, ANXA10, UBA6, ABCB4, MX1, IGF1, MLLT11, CASP10, SSB,
MCCC2, CXCL11, PPL, PLN, MZT2A, ACSL1, SYNE3, CTNNAL1, PLIN1, NRCAM, ITPRID2, CCN2, TIMP4, UBE2J1, HOXA11, IRF7, FCGR2B, MSRA, S100A10, TPD52, TMEM255A, RTN1, LEPR, ADIPOQ, PRKD2,
SERPING1, SLC17A9, SCAND1, MFGE8, ITGAM, ARID1A, NR2F1, IRAK1, HLX, AKAP8L, PDIA4, PLXNA3, DNMT1, KRR1, CTSZ, JMJD6, FLNA, S100A11, DBN1, POU2AF1, HLA-DPA1, KAT2B, SLC39A6, CLASP1, RAB8A,
VAMP1, IFIT5, SLC2A5, ATP1A2, HSD11B1, CARM1, MPRIP, WWC3, EPS8L2, SETBP1, FOXO1, MS4A6A, FKBP9, FHL1, TCN1, ZCCHC24, BACH2, GABRE, MPDZ, ELANE, FAM193A, SERPINB2, ARHGEF12, REX1BD, SLAMF7,
TIGAR, ABLIM3, IRF8, XCL1, PYCARD, TBX3, BCAR3, CARD10, NINJ1, CDKN2A, SLC22A1, SLC7A5, JUP, CYB5R2, NMB, AVL9, PRKY, RHBDF1, LGALS3BP, IRAG2, CD38, ALCAM, SVIL, LUC7L3, MLXIP

Link: https://ncbi.nlm.nih.gov/gene/168391
